# CPC010 MCF7 6H-k784-3188-10.0

Organism: Homo sapiens
Source: Enrichr library LINCS L1000 Chem Pert
Set type: genes differentially expressed after treatment with a drug or compound
Resource: https://clue.io/

Up-regulated or higher (70):
- AASS (aminoadipate-semialdehyde synthase)
- ABCA1 (ATP binding cassette subfamily A member 1)
- ADH5 (alcohol dehydrogenase 5 (class III), chi polypeptide)
- AGK (acylglycerol kinase)
- ALDOB (aldolase, fructose-bisphosphate B)
- ANP32A (acidic nuclear phosphoprotein 32 family member A)
- AOX1 (aldehyde oxidase 1)
- ARID1A (AT-rich interaction domain 1A)
- ARID4B (AT-rich interaction domain 4B)
- ARL2BP (ARF like GTPase 2 binding protein)
- ASAH1 (N-acylsphingosine amidohydrolase 1)
- ASRGL1 (asparaginase and isoaspartyl peptidase 1)
- ATP2C1 (ATPase secretory pathway Ca2+ transporting 1)
- ATRAID (all-trans retinoic acid induced differentiation factor)
- BSPRY (B-box and SPRY domain containing)
- BTNL2 (butyrophilin like 2)
- C2 (complement C2)
- CALCRL (calcitonin receptor like receptor)
- CCDC25 (coiled-coil domain containing 25)
- CCL25 (C-C motif chemokine ligand 25)
- CDHR1 (cadherin related family member 1)
- CEP76 (centrosomal protein 76)
- CHMP1B (charged multivesicular body protein 1B)
- CLDN7 (claudin 7)
- CLTB (clathrin light chain B)
- CNPY2 (canopy FGF signaling regulator 2)
- CPNE6 (copine 6)
- CRY2 (cryptochrome circadian regulator 2)
- CTRB2 (chymotrypsinogen B2)
- CUL9 (cullin 9)
- DICER1 (dicer 1, ribonuclease III)
- DLEC1 (DLEC1 cilia and flagella associated protein)
- DNAJC9 (DnaJ heat shock protein family (Hsp40) member C9)
- DPF2 (double PHD fingers 2)
- DTL (denticleless E3 ubiquitin protein ligase adapter)
- ERLIN1 (ER lipid raft associated 1)
- FAM149B1 (family with sequence similarity 149 member B1)
- FAM234B (family with sequence similarity 234 member B)
- FBXL12 (F-box and leucine rich repeat protein 12)
- GAPDH (glyceraldehyde-3-phosphate dehydrogenase)
- GAS2 (growth arrest specific 2)
- HSP90B1 (heat shock protein 90 beta family member 1)
- HSPH1 (heat shock protein family H (Hsp110) member 1)
- HTR5A (5-hydroxytryptamine receptor 5A)
- IGHM (immunoglobulin heavy constant mu)
- INPP4A (inositol polyphosphate-4-phosphatase type I A)
- ITGA2B (integrin subunit alpha 2b)
- LAMB3 (laminin subunit beta 3)
- MBNL1 (muscleblind like splicing regulator 1)
- MELK (maternal embryonic leucine zipper kinase)
- MYO1F (myosin IF)
- NALF1 (NALCN channel auxiliary factor 1)
- NR0B2 (nuclear receptor subfamily 0 group B member 2)
- NREP (neuronal regeneration related protein)
- NUDT21 (nudix hydrolase 21)
- PLCE1 (phospholipase C epsilon 1)
- PPP1R17 (protein phosphatase 1 regulatory subunit 17)
- PTK2B (protein tyrosine kinase 2 beta)
- RASGRF1 (Ras protein specific guanine nucleotide releasing factor 1)
- RITA1 (RBPJ interacting and tubulin associated 1)
- SH3BP5 (SH3 domain binding protein 5)
- SIRT3 (sirtuin 3)
- SLC27A3 (solute carrier family 27 member 3)
- SMNDC1 (survival motor neuron domain containing 1)
- TBC1D1 (TBC1 domain family member 1)
- TMED10 (transmembrane p24 trafficking protein 10)
- UBQLN2 (ubiquilin 2)
- VIPAS39 (VPS33B interacting protein, apical-basolateral polarity regulator, spe-39 homolog)
- ZC3H7B (zinc finger CCCH-type containing 7B)
- ZNF586 (zinc finger protein 586)

Down-regulated or lower (39):
ADSL, ALDH9A1, ALDOA, ARHGDIA, ARTN, ASGR1, ATP8B2, CAPN9, CD8B, CGREF1, CLEC1B, DCAF11, DENR, DSN1, DYNLT3, EGFR, FSD1, HOXB8, IGSF3, KAT8, LOC100508797, LOC145678, MAP4K5, ODR4, P4HA2,
PLSCR2, PNOC, PPP1R9A, PUS7L, TJP1, TUBB6, ZNF783, ZNF79, ZNHIT2, ZNHIT6, ZSCAN12, ZSCAN16, ZYX, ZZEF1
